Set: CPC018 A549 6H-cccp-10.0
Species: Homo sapiens
Database: Enrichr library LINCS L1000 Chem Pert
Set type: genes differentially expressed after treatment with a drug or compound
Resource: https://clue.io/

Up-regulated or higher (72):
ABCA4, ADCY2, ADH5, ADRA2B, ALG8, ARHGAP26, ARL4A, ASRGL1, ATP11A, ATP1A1, ATP2B1, BCKDK, BCL10, C11orf71, C2CD5, CA3, CACNG4, CACNG5, CADM4, CAPRIN1, CCDC59, CCL17, CCL25, CCNC, CEP72,
CHD8, CHML, CLDN7, CPNE6, CYP51A1, EIF1AX, ELAVL2, ENC1, EPB41L2, ESR1, FAIM, FBN1, FBXL12, GABRB3, GNRHR, HACD3, HNF4G, IL6ST, IPO9, JPT2, KCNQ1, KIF2C, KLHDC8A, LOC220594, MAIP1,
MNAT1, NCK2, NOS3, NOX1, NR4A3, PAIP1, PGM5, PGRMC1, PHKB, PIGH, PLCE1, PLK1, PRCP, RAP1GAP, SFN, SLC5A6, ST6GAL1, TANC2, TIPARP, TRIM13, UBQLN2, UTP14A

Down-regulated or lower (41):
JMJD7, ABHD6, MELK, CD8A, RPL39L, FOXG1, AGGF1, PPP6R1, ARID3B, DAB1, ACTL7A, PHGDH, CD86, TUBB6, KDM3A, FBXO38, LHX1, KRT31, CCL22, HSPH1, KIF14, ANK1, STAT3, PUS7L, PTPN6,
GALE, NR4A2, CRISP3, NGRN, B4GALT7, ACAA1, HS6ST1, ATP4B, LINC00472, BCL6, KIAA0509, FXYD7, NRG1, EED, CDK16, DCTN5
